Silenced gene: GATAD1
Species: Homo sapiens
Database: CM4AI KOLF21J CRISPRi Gene Perturbation Atlas, Harmonizome

Up-regulated genes (293):
POTEE, PHGR1, MBD3L3, TBX15, RTN4IP1, FKBP15, RGCC, NAT16, CLEC7A, INPP5A, COMMD1, ACCSL, ADTRP, SLC5A7, MC5R, BUD23, SCRN3, HELZ, POPDC2, ELAVL4, RUSF1, ARMH3, DRD4, IL23R, RPS28,
SEZ6L2, ALDH1A1, TBC1D23, RBM27, TEX13B, GATAD2A, SLC6A20, TLR6, ERVW-1, PLD4, TCF7L2, ESX1, ALOX5AP, LGSN, SIX2, GOLGA8N, BRAP, ZBTB39, PADI4, KIAA0586, RPL21, ZNF366, CASQ2, ERMN, KRT15,
GPS1, GRAP, WDR36, SUPT4H1, ATOH7, SLC2A7, APH1B, UPF2, GTF3A, ABAT, CDC42BPG, ZNF141, ASGR2, HSPB6, EXOC1L, CYP2E1, MRPL57, PYM1, TOMM22, ONECUT1, ZNF624, KRTAP13-4, STRN4, SHC1, SPIC,
CD52, P2RY6, SPATA4, MBP, NMNAT3, HHAT, RSPH10B, PRELP, PRB4, BABAM1, PRSS41, PRR18, OTOS, SLC46A2, PLB1, ATP5ME, TMEM52B, LRRC72, CLIP4, FAM240A, C5orf34, APOBEC4, UTS2R, OR2A42, SSX1,
MCRIP1, ADH1B, PNMA8B, ZMYND15, SULT6B1, MGME1, ZCWPW1, SERPINB2, TMEM203, TIGIT, TNFSF4, CASZ1, CPA2, MSRA, TM4SF19, DUSP8, RPS20, SSH2, ZNF843, RGS21, SNTN, NOP53, PCDHGA9, TUBA4B, AKR1B10,
TMEM217, LRIG3, TGM6, KLHL33, RNMT, DDX20, APOL1, INSL6, RIMBP2, FAM180A, OR2F1, CLCN1, DEFB131B, CD274, ADH1C, AKAP8, FAM24A, DGKA, MDN1, RPS12, IGFN1, TMEM179, MGAM2, CYP1A1, MOS,
MAGEA12, EFCAB10, ABCA4, OTOP1, ANKRD28, HBZ, TAS2R5, ARX, PADI1, LTN1, C9orf50, PUM3, CCR8, RPL38, PCDHGB5, COL17A1, ACOX3, PLA2G12B, CRTAC1, ULBP1, CARD10, RPS27, EXOC3L1, MEP1A, LYPD5,
RHAG, C3AR1, RPLP2, FRA10AC1, PPM1L, ACSBG1, CTDSP2, MMP12, CCM2L, SPINK14, NACA2, SLC7A9, NOTCH2NLB, GBX2, YIPF7, ELL3, SNRPB2, GALK2, AGBL2, TP53RK, NXPH3, IL5RA, CNR2, TMEM86A, HLA-DOB,
RPS2, CARD6, NAPSA, NOC2L, OOSP3, PGRMC2, HMGCS1, KCNH1, PSMG3, KLHL34, CD160, CX3CL1, SPMAP2L, HLA-E, NIPA2, SP6, NPC1L1, FGF21, UGT2B4, F13B, SLC40A1, TNFRSF13B, SLC6A3, CPED1, ADGRF5,
RNF123, TCP1, TRPV3, UBXN8, AMDHD2, TYROBP, FAM177B, TMEM238L, EIF4B, RPS17, UBA52, CLEC4G, MS4A12, DENND5B, TXNDC8, ZNF503, CIBAR2, HLA-DPA1, GRIN2D, NECTIN4, C8orf89, LIPN, PPM1M, LIPK, ADRB2,
TMEM208, SSUH2, ARL1, CREB3L3, DBT, SLITRK2, MYBPC3, MAMLD1, DSG1, RNF5, DCDC1, SPACDR, CCDC43, OR2AT4, PLN, SPRR1B, TAF7L, NOB1, NBPF6, CSF2RB, CLYBL, NPTN, RARS1, SBK1, FNDC1,
WDR27, ZC3H12D, TMEM170A, IPO11, FZD1, FOXS1, LNX1, SLC22A10, LY6G6D, TRIM49D1, CELF6, TMA7, FBXO47, COPS2, DMAC2, NEB, PEX39, COMMD4
